# EPN3

Organism: Homo sapiens
Source: CM4AI KOLF21J CRISPRi Gene Perturbation Atlas, Harmonizome

Up-regulated genes (261):
ABRAXAS2 ADAM7 ADGRF5 ADRB2 ALDH18A1 ALG10B ALS2CL APOL6 ARMC12 ASCL5 ASGR2 ASIC4 ASPA ATP13A5 ATP4B ATP8B4 AWAT2 B3GALT2 B3GNT3 B3GNT8 BET1 C11orf68 C17orf107 C17orf114 C1QL4
C1QTNF2 C20orf204 C21orf58 C2orf72 C3orf80 C5orf58 C9orf57 CAPNS2 CARD9 CASQ1 CCDC82 CCDC86 CCDC87 CCL24 CCL27 CCN3 CD86 CDH5 CFAP126 CFAP54 CGA CIROZ CKLF CLCF1 CLNK
CLUL1 COL22A1 CRAT CRYBB3 CSTL1 CTF1 CXCR2 CYB561 DCDC2C DCLK3 DNAAF6 DSPP DYDC1 EBF4 EEPD1 ENTPD3 EVPLL FAM131A FAM151A FAM209A FAM90A1 FCGR1A FGF19 FGF23 FOXO3
FRMD1 G0S2 GARIN6 GLB1L2 GMNC GPR149 GPR78 GPRC5D GRAPL GRIN1 GRIN3B GTF2E1 H3C14 HIRA HJURP HJV HMMR HPCAL4 HSD17B13 IBSP ICAM2 IHO1 IP6K3 KCNJ8 KCNK9
KLF13 KLHL33 KLHL35 KLRF1 LAMP5 LCT LIMS1 LPAR5 LRRC24 LRRK2 LTA LURAP1L MAD1L1 MAGED4 MBLAC1 MBOAT4 MEIS1 MICOS13 MISP3 MOV10L1 MROH5 MRPL24 MS4A4E MSMP MST1
MTMR11 MYL3 MYO1A MYOM3 NAT1 NGFR NLGN1 NODAL NOMO1 NPAP1 NPBWR1 NPIPA2 NPIPA7 NPR3 NT5C1A NTSR2 OLFML1 OR4D1 OR51B5 OR6J1 OSBPL7 PAG1 PBK PCDHGA7 PCDHGB7
PCDHGC3 PDCD1LG2 PF4V1 PFN4 PHLPP2 PITX2 PKHD1L1 PLA1A PLEKHG7 PLGLB2 PLK5 PLPP7 PMP2 PNLIPRP2 PNMA6F POFUT2 PPP1R3A PRCD PRF1 PRG4 PRKD1 PRRX1 PRSS51 PRSS54 PTGS1
PTGS2 RAB44 RANBP3L RGPD3 RHCG RIIAD1 RIMBP2 RNASE6 RNF39 RORC RP1 RSPO3 SAMD14 SCGN SCN2B SERF1B SERPINB8 SGCA SHE SIGLEC15 SLC22A24 SLC22A4 SLC23A3 SLC26A1 SLC26A4
SLC2A2 SLC36A3 SLC6A19 SMIM17 SMIM18 SMPD1 SNRPF SOST SPATA16 SPINK13 SPMAP1 SPRY4 SRL ST6GALNAC1 STOML3 STRN STX11 SVOP SYNGR4 SYTL3 TAF12 TBX10 TEKT5 TENT5D TGM6
THBS4 TMEM217 TMOD4 TOX4 TP53INP2 TPRX1 TRAPPC14 TRIM17 TRIM29 TSPAN16 TSPAN19 TSPAN32 TTC9B TUBA4B TWIST1 UBA7 UBE2NL UBTD1 UCP3 UPK3BL2 UTP18 VAV1 VWC2L WDHD1 WDR82
WDR83OS WDR86 WNT4 XKR9 ZDHHC24 ZNF132 ZNF280C ZNF436 ZNF510 ZPLD1 ZSWIM6
